Organism: Mus musculus (genes given as human orthologs)
Source: ChEA3 benchmark signatures
Content: genes that go down after a single transcription factor is knocked out, knocked down or overexpressed (GEO study)

Genes (245):
SPTSSB GDF15 SLC40A1 LMNTD2 IDH1 ADAMTSL5 LCE1C CREG1 CMTM8 MT4 TFEC CYSRT1 ZC3H12A TGFBR1 VSTM2A GSTO2 ALDH3A1 TNNT3 ASPG SLC16A11 FGFBP1 TMEM117 CD300LB ABCC1 KRT4
GSTA1 GLYCAM1 LORICRIN CBR1 KRT1 AGRP RADIL ASPRV1 NFE2L2 HMOX1 NFAM1 H19 CYB5A CCL3 UGT1A10 CRCT1 DEFB104A NFKBID TNNC2 ALDH1L2 GPLD1 GSTA3 RAP1GAP MYOT RARRES1
NKX2-1 FPR1 NNAT TAFA2 AHSP H2BP2 PIR NEB RNF128 TGM3 TRIM68 GSTP1 RAC3 GDPD3 LIPA GABRP RASSF10 AKAP14 MARCO B3GNT7 TBXAS1 MYL11 CX3CR1 ZBTB12 IZUMO4
ATP2A1 SLC6A15 TLE5 ENTPD5 MGST2 ACSM1 TRIM29 PAM MYH8 MID1 FHDC1 OSGIN1 CHN2 LCE1B LGI3 JCHAIN ADA ST3GAL3 RPS4XP3 IGFBP2 CNFN LPCAT4 GSTT1 IL36G CBR3
SERPINB11 NFIC FETUB PARVG IKBKG KRTDAP PADI4 SLC11A1 NUDT11 ADCYAP1R1 ATP13A5 GSS SRXN1 SUSD2 RGL1 FABP7 NQO1 TXNRD1 PRKAG3 THNSL2 CHST8 TMEM45B BMAL1 SLC23A2 ELF5
SHH CHAD TMEM54 TEKT4 DNAI3 KRT78 GSTA2 TTC38 SH3RF2 THEM5 KPRP LBP ABTB1 MOB3B CD164L2 OCEL1 PROZ MEIG1 CDA LCE3C BLVRB PLA2G2D BEX1 LY9 BCAT2
GSTM1 ITIH3 METTL27 BNIPL MYH1 SLC48A1 SLC39A4 SBSN ANGPTL7 ITIH1 CCL20 PLA2G4B LCE1D KRT85 SAXO4 CAT CENPB KCNJ13 HPN CLEC4D SERPIND1 LRP5 SFN SLC37A1 RNF186
FGA CXCL3 PTGR1 PXN CLEC2D LIPF ACOX2 AOX1 TALDO1 AHR CEP70 FCAMR LCE3B KLHL24 SLC7A11 BBOF1 LYPD2 MID2 GPX2 GCLC FMO3 VEPH1 ADH7 UCHL1 ABCB6
GSTM2 AGO2 TST ABCC3 CAPN1 FGG PDGFC CBS LGALS7 MT3 PLA2G15 PRKAR2B AZGP1 CTXN3 ARG1 SPRR3 GSTA4 CCKAR LCE3A HRNR CXCL5 CD99 REEP6 CYTL1 DPP7
TIMM9 MRGPRF GDPD2 GGT1 TPPP3 MORN2 LRRC26 PGD DVL2 STARD9 PPARG GCLM LDHD PON1 GSR TLE6 SF3A2 KCNK2 LYPD6B TSPAN3

Experiment: NFE2L2 KO MOUSE GSE18344 CREEDSID GENE 966 DOWN
